# Diphenhydramine_NCI-H2122

Organism: Homo sapiens
Source: Harmonizome dataset Tahoe Therapeutics Tahoe 100M Perturbation Atlas
Set type: drug perturbation
Association: gene-drug perturbation associations by differential expression of gene following drug perturbation
Measurement: gene expression by RNA-seq

Diphenhydramine perturbation in NCI-H2122 cell line (Tahoe Therapeutics)

Increased expression (100):
- GRB10 (growth factor receptor bound protein 10)
- MAP4K4 (mitogen-activated protein kinase kinase kinase kinase 4)
- NFKBIZ (NFKB inhibitor zeta)
- B2M (beta-2-microglobulin)
- NAMPT (nicotinamide phosphoribosyltransferase)
- NDRG1 (N-myc downstream regulated 1)
- LAMB3 (laminin subunit beta 3)
- RBCK1 (RANBP2-type and C3HC4-type zinc finger containing 1)
- LYN (LYN proto-oncogene, Src family tyrosine kinase)
- GARS1 (glycyl-tRNA synthetase 1)
- ADAR (adenosine deaminase RNA specific)
- ABLIM1 (actin binding LIM protein 1)
- FAM13A (family with sequence similarity 13 member A)
- RIGI (RNA sensor RIG-I)
- FBXL13 (F-box and leucine rich repeat protein 13)
- KYNU (kynureninase)
- NKD1 (NKD inhibitor of Wnt signaling pathway 1)
- PRKD1 (protein kinase D1)
- KDM6A (lysine demethylase 6A)
- HIVEP2 (HIVEP zinc finger 2)
- PSMA6 (proteasome 20S subunit alpha 6)
- PHC3 (polyhomeotic homolog 3)
- SON (SON DNA and RNA binding protein)
- PGK1 (phosphoglycerate kinase 1)
- DDX60 (DExD/H-box helicase 60)
- HNRNPH1 (heterogeneous nuclear ribonucleoprotein H1)
- XDH (xanthine dehydrogenase)
- HOOK2 (hook microtubule tethering protein 2)
- VOPP1 (VOPP1 WW domain binding protein)
- RNF149 (ring finger protein 149)
- PAXBP1 (PAX3 and PAX7 binding protein 1)
- LSAMP (limbic system associated membrane protein)
- RNF213 (ring finger protein 213)
- RBPJ (recombination signal binding protein for immunoglobulin kappa J region)
- RNF145 (ring finger protein 145)
- CCNL1 (cyclin L1)
- ESYT2 (extended synaptotagmin 2)
- SMAP1 (small ArfGAP 1)
- IFIH1 (interferon induced with helicase C domain 1)
- UBN2 (ubinuclein 2)
- ATXN1 (ataxin 1)
- NRG3 (neuregulin 3)
- FEM1C (fem-1 homolog C)
- PELI1 (pellino E3 ubiquitin protein ligase 1)
- EHF (ETS homologous factor)
- ZKSCAN1 (zinc finger with KRAB and SCAN domains 1)
- PHF3 (PHD finger protein 3)
- TOP1 (DNA topoisomerase I)
- GDNF (glial cell derived neurotrophic factor)
- ZNRF2 (zinc and ring finger 2)
- FAM120A (family with sequence similarity 120 member A)
- ANXA5 (annexin A5)
- MAP4K3 (mitogen-activated protein kinase kinase kinase kinase 3)
- HDAC4 (histone deacetylase 4)
- NFKB1 (nuclear factor kappa B subunit 1)
- NHSL1 (NHS like 1)
- UBR1 (ubiquitin protein ligase E3 component n-recognin 1)
- ZFP36 (ZFP36 zinc finger CCCH-type)
- SAMD4A (sterile alpha motif domain containing 4A)
- OSBPL10 (oxysterol binding protein like 10)
- FMN1 (formin 1)
- PHLDB2 (pleckstrin homology like domain family B member 2)
- PRRC1 (proline rich coiled-coil 1)
- PALS2 (protein associated with LIN7 2, MAGUK p55 family member)
- RBM6 (RNA binding motif protein 6)
- SCARB2 (scavenger receptor class B member 2)
- BCL2L11 (BCL2 like 11)
- BTAF1 (B-TFIID TATA-box binding protein associated factor 1)
- IL1A (interleukin 1 alpha)
- PRELID2 (PRELI domain containing 2)
- PDE4B (phosphodiesterase 4B)
- PTGES2 (prostaglandin E synthase 2)
- DPYD (dihydropyrimidine dehydrogenase)
- SRSF11 (serine and arginine rich splicing factor 11)
- IMMP2L (inner mitochondrial membrane peptidase subunit 2)
- ROBO2 (roundabout guidance receptor 2)
- UPF2 (UPF2 regulator of nonsense mediated mRNA decay)
- DENND4A (DENN domain containing 4A)
- PTPRJ (protein tyrosine phosphatase receptor type J)
- ZBTB43 (zinc finger and BTB domain containing 43)
- TAF15 (TATA-box binding protein associated factor 15)
- ACTN1 (actinin alpha 1)
- ISG20 (interferon stimulated exonuclease gene 20)
- RFX7 (regulatory factor X7)
- EHMT1 (euchromatic histone lysine methyltransferase 1)
- ATP2C2 (ATPase secretory pathway Ca2+ transporting 2)
- PHLDA1 (pleckstrin homology like domain family A member 1)
- SREK1 (splicing regulatory glutamic acid and lysine rich protein 1)
- ELOVL7 (ELOVL fatty acid elongase 7)
- CSDE1 (cold shock domain containing E1)
- ERO1A (endoplasmic reticulum oxidoreductase 1 alpha)
- TBL1XR1 (TBL1X/Y related 1)
- CHD1 (chromodomain helicase DNA binding protein 1)
- ERRFI1 (ERBB receptor feedback inhibitor 1)
- PPP1R15A (protein phosphatase 1 regulatory subunit 15A)
- OAS1 (2'-5'-oligoadenylate synthetase 1)
- MGAT5 (alpha-1,6-mannosylglycoprotein 6-beta-N-acetylglucosaminyltransferase)
- RALGAPA2 (Ral GTPase activating protein catalytic subunit alpha 2)
- DUSP5 (dual specificity phosphatase 5)
- ANKRD37 (ankyrin repeat domain 37)

Decreased expression (100):
- GAPDH (glyceraldehyde-3-phosphate dehydrogenase)
- FTL (ferritin light chain)
- TMSB10 (thymosin beta 10)
- TPT1 (tumor protein, translationally-controlled 1)
- PABPC1 (poly(A) binding protein cytoplasmic 1)
- SLC38A1 (solute carrier family 38 member 1)
- PTMA (prothymosin alpha)
- IFIT2 (interferon induced protein with tetratricopeptide repeats 2)
- SRPK2 (SRSF protein kinase 2)
- YWHAZ (tyrosine 3-monooxygenase/tryptophan 5-monooxygenase activation protein zeta)
- RPL35A (ribosomal protein L35a)
- PTK2 (protein tyrosine kinase 2)
- MDM2 (MDM2 proto-oncogene)
- ERC2 (ELKS/RAB6-interacting/CAST family member 2)
- TAX1BP1 (Tax1 binding protein 1)
- ASPH (aspartate beta-hydroxylase)
- SVIL (supervillin)
- RPS6 (ribosomal protein S6)
- TRA2A (transformer 2 alpha homolog)
- LMO7 (LIM domain 7)
- S100A10 (S100 calcium binding protein A10)
- PKM (pyruvate kinase M1/2)
- AKAP12 (A-kinase anchoring protein 12)
- AFF1 (ALF transcription elongation factor 1)
- EZR (ezrin)
- RPS24 (ribosomal protein S24)
- ASH1L (ASH1 like histone lysine methyltransferase)
- VMP1 (vacuole membrane protein 1)
- ARIH1 (ariadne RBR E3 ubiquitin protein ligase 1)
- CEACAM5 (CEA cell adhesion molecule 5)
- ANKRD12 (ankyrin repeat domain 12)
- NR3C1 (nuclear receptor subfamily 3 group C member 1)
- RPLP1 (ribosomal protein lateral stalk subunit P1)
- HSP90AA1 (heat shock protein 90 alpha family class A member 1)
- S100A6 (S100 calcium binding protein A6)
- MAP4K5 (mitogen-activated protein kinase kinase kinase kinase 5)
- IQGAP1 (IQ motif containing GTPase activating protein 1)
- ANXA2 (annexin A2)
- NPTN (neuroplastin)
- RPS19 (ribosomal protein S19)
- VIM (vimentin)
- STAU1 (staufen double-stranded RNA binding protein 1)
- CEACAM6 (CEA cell adhesion molecule 6)
- RPL31 (ribosomal protein L31)
- MARCHF6 (membrane associated ring-CH-type finger 6)
- RPS4X (ribosomal protein S4 X-linked)
- KTN1 (kinectin 1)
- DICER1 (dicer 1, ribonuclease III)
- LOC112694756 (uncharaterized LOC112694756)
- UBC (ubiquitin C)
- AGAP1 (ArfGAP with GTPase domain, ankyrin repeat and PH domain 1)
- ZSWIM6 (zinc finger SWIM-type containing 6)
- BZW1 (basic leucine zipper and W2 domains 1)
- RNF19A (ring finger protein 19A, RBR E3 ubiquitin protein ligase)
- YWHAB (tyrosine 3-monooxygenase/tryptophan 5-monooxygenase activation protein beta)
- IL6ST (interleukin 6 cytokine family signal transducer)
- IFIT3 (interferon induced protein with tetratricopeptide repeats 3)
- CERS6 (ceramide synthase 6)
- ATOSA (atos homolog A)
- ACSL3 (acyl-CoA synthetase long chain family member 3)
- SLC7A2 (solute carrier family 7 member 2)
- RPL12 (ribosomal protein L12)
- RPL23 (ribosomal protein L23)
- NFAT5 (nuclear factor of activated T cells 5)
- ARF1 (ARF GTPase 1)
- CCNI (cyclin I)
- SEMA3A (semaphorin 3A)
- HUWE1 (HECT, UBA and WWE domain containing E3 ubiquitin protein ligase 1)
- RBFOX2 (RNA binding fox-1 homolog 2)
- GCLC (glutamate-cysteine ligase catalytic subunit)
- BIRC6 (baculoviral IAP repeat containing 6)
- BRIP1 (BRCA1 interacting DNA helicase 1)
- PPP6R3 (protein phosphatase 6 regulatory subunit 3)
- EPS8 (EGFR pathway substrate 8, signaling adaptor)
- WSB1 (WD repeat and SOCS box containing 1)
- RPS8 (ribosomal protein S8)
- ACTG1 (actin gamma 1)
- MYO6 (myosin VI)
- RPS3 (ribosomal protein S3)
- TAOK3 (TAO kinase 3)
- TM4SF1 (transmembrane 4 L six family member 1)
- TMEM41B (transmembrane protein 41B)
- ARID4B (AT-rich interaction domain 4B)
- ACVR1 (activin A receptor type 1)
- TRIO (trio Rho guanine nucleotide exchange factor)
- TMSB4X (thymosin beta 4 X-linked)
- MYO1E (myosin IE)
- CNOT4 (CCR4-NOT transcription complex subunit 4)
- NF1 (neurofibromin 1)
- SLC7A11 (solute carrier family 7 member 11)
- NFE2L2 (NFE2 like bZIP transcription factor 2)
- SETD5 (SET domain containing 5)
- PRRC2C (proline rich coiled-coil 2C)
- MAML2 (mastermind like transcriptional coactivator 2)
- HERC4 (HECT and RLD domain containing E3 ubiquitin protein ligase 4)
- MCL1 (MCL1 apoptosis regulator, BCL2 family member)
- SPATS2L (spermatogenesis associated serine rich 2 like)
- AGFG1 (ArfGAP with FG repeats 1)
- SERPINE1 (serpin family E member 1)
- MAP1B (microtubule associated protein 1B)
